Organism: Homo sapiens
Source: Harmonizome dataset LINCS L1000 CMAP Signatures of Differentially Expressed Genes for Small Molecules
Set type: small molecule perturbation
Association: gene-small molecule associations by differential expression of gene following small molecule perturbation
Measurement: gene expression by L1000 assay

Increased expression (98):
- TPD52L1 (TPD52 like 1)
- DNAJB9 (DnaJ heat shock protein family (Hsp40) member B9)
- HTATIP2 (HIV-1 Tat interactive protein 2)
- EDEM1 (ER degradation enhancing alpha-mannosidase like protein 1)
- CD38 (CD38 molecule)
- P2RX5 (purinergic receptor P2X 5)
- ME2 (malic enzyme 2)
- RETREG1 (reticulophagy regulator 1)
- NOL3 (nucleolar protein 3)
- TCEAL4 (transcription elongation factor A like 4)
- DUSP5 (dual specificity phosphatase 5)
- MVP (major vault protein)
- ASAH1 (N-acylsphingosine amidohydrolase 1)
- SOCS2 (suppressor of cytokine signaling 2)
- PCDH9 (protocadherin 9)
- DHCR24 (24-dehydrocholesterol reductase)
- TXNRD1 (thioredoxin reductase 1)
- DHCR7 (7-dehydrocholesterol reductase)
- MDK (midkine)
- KLF5 (KLF transcription factor 5)
- STC1 (stanniocalcin 1)
- BNIP3 (BCL2 interacting protein 3)
- GPR137B (G protein-coupled receptor 137B)
- PRKAR1A (protein kinase cAMP-dependent type I regulatory subunit alpha)
- SLC67A1 (solute carrier family 67 member 1)
- SQSTM1 (sequestosome 1)
- CCNG2 (cyclin G2)
- AHNAK2 (AHNAK nucleoprotein 2)
- 1060P11.3
- MSRB2 (methionine sulfoxide reductase B2)
- WDTC1 (WD and tetratricopeptide repeats 1)
- MARCKSL1 (MARCKS like 1)
- LPAR2 (lysophosphatidic acid receptor 2)
- SCD (stearoyl-CoA desaturase)
- WIPI1 (WD repeat domain, phosphoinositide interacting 1)
- XIST (X inactive specific transcript)
- DYRK3 (dual specificity tyrosine phosphorylation regulated kinase 3)
- CRABP2 (cellular retinoic acid binding protein 2)
- PANK3 (pantothenate kinase 3)
- GLRX (glutaredoxin)
- ALDH2 (aldehyde dehydrogenase 2 family member)
- BZW2 (basic leucine zipper and W2 domains 2)
- INSIG1 (insulin induced gene 1)
- LSS (lanosterol synthase)
- PHYH (phytanoyl-CoA 2-hydroxylase)
- NSDHL (NAD(P) dependent 3-beta-hydroxysteroid dehydrogenase NSDHL)
- MAP7 (microtubule associated protein 7)
- VEGFA (vascular endothelial growth factor A)
- SPAG4 (sperm associated antigen 4)
- ISG20 (interferon stimulated exonuclease gene 20)
- TRIM2 (tripartite motif containing 2)
- PRUNE2 (prune homolog 2 with BCH domain)
- PHLDA2 (pleckstrin homology like domain family A member 2)
- SQLE (squalene epoxidase)
- GPNMB (glycoprotein nmb)
- MAP1LC3B (microtubule associated protein 1 light chain 3 beta)
- RRAGD (Ras related GTP binding D)
- CYBA (cytochrome b-245 alpha chain)
- TNC (tenascin C)
- FDFT1 (farnesyl-diphosphate farnesyltransferase 1)
- CHRDL1 (chordin like 1)
- CYP51A1 (cytochrome P450 family 51 subfamily A member 1)
- FADS1 (fatty acid desaturase 1)
- FN1 (fibronectin 1)
- SERINC5 (serine incorporator 5)
- GSTA4 (glutathione S-transferase alpha 4)
- DUSP4 (dual specificity phosphatase 4)
- BTG1 (BTG anti-proliferation factor 1)
- ORAI3 (ORAI calcium release-activated calcium modulator 3)
- TXNIP (thioredoxin interacting protein)
- IDI1 (isopentenyl-diphosphate delta isomerase 1)
- ALDOC (aldolase, fructose-bisphosphate C)
- NEBL (nebulette)
- RNF128 (ring finger protein 128)
- SLC1A4 (solute carrier family 1 member 4)
- SATB2 (SATB homeobox 2)
- PAIP1 (poly(A) binding protein interacting protein 1)
- VAT1 (vesicle amine transport 1)
- POLD4 (DNA polymerase delta 4, accessory subunit)
- DAZAP2 (DAZ associated protein 2)
- TNIK (TRAF2 and NCK interacting kinase)
- BEX4 (brain expressed X-linked 4)
- MSMO1 (methylsterol monooxygenase 1)
- GPX3 (glutathione peroxidase 3)
- HK2 (hexokinase 2)
- AGA (aspartylglucosaminidase)
- TM7SF2 (transmembrane 7 superfamily member 2)
- ERG28 (ergosterol biosynthesis 28 homolog)
- LGALS3BP (galectin 3 binding protein)
- HMGCR (3-hydroxy-3-methylglutaryl-CoA reductase)
- CA9 (carbonic anhydrase 9)
- COXFA4L2 (cytochrome c oxidase hypoxia associated subunit FA4L2)
- FDPS (farnesyl diphosphate synthase)
- HMOX1 (heme oxygenase 1)
- MXI1 (MAX interactor 1, dimerization protein)
- LDLR (low density lipoprotein receptor)
- ARF1 (ARF GTPase 1)
- ATP10B (ATPase phospholipid transporting 10B (putative))

Decreased expression (69):
- KCTD12 (potassium channel tetramerization domain containing 12)
- ZMYM2 (zinc finger MYM-type containing 2)
- ACTN1 (actinin alpha 1)
- EFEMP1 (EGF-like fibulin extracellular matrix protein 1)
- RBM3 (RNA binding motif protein 3)
- LRRC17 (leucine rich repeat containing 17)
- SERPING1 (serpin family G member 1)
- HOXB6 (homeobox B6)
- ASPN (asporin)
- SDC2 (syndecan 2)
- SCGB2A1 (secretoglobin family 2A member 1)
- KRT18 (keratin 18)
- HSPA8 (heat shock protein family A (Hsp70) member 8)
- HOXB7 (homeobox B7)
- PCLAF (PCNA clamp associated factor)
- TUBB2A (tubulin beta 2A class IIa)
- IGKC (immunoglobulin kappa constant)
- MRPL15 (mitochondrial ribosomal protein L15)
- MARCKS (myristoylated alanine rich protein kinase C substrate)
- DEFB1 (defensin beta 1)
- HSP90AA1 (heat shock protein 90 alpha family class A member 1)
- NXN (nucleoredoxin)
- CRIM1 (cysteine rich transmembrane BMP regulator 1)
- ARMCX6 (armadillo repeat containing X-linked 6)
- TACSTD2 (tumor associated calcium signal transducer 2)
- ASRGL1 (asparaginase and isoaspartyl peptidase 1)
- CDC42 (cell division cycle 42)
- KRT23 (keratin 23)
- DDX3Y (DEAD-box helicase 3 Y-linked)
- KDM5D (lysine demethylase 5D)
- NR2F2 (nuclear receptor subfamily 2 group F member 2)
- RPS4Y1 (ribosomal protein S4 Y-linked 1)
- MAP4K4 (mitogen-activated protein kinase kinase kinase kinase 4)
- RFC2 (replication factor C subunit 2)
- PODXL (podocalyxin like)
- PFDN4 (prefoldin subunit 4)
- MYBL2 (MYB proto-oncogene like 2)
- TLE1 (TLE family member 1, transcriptional corepressor)
- RRM2 (ribonucleotide reductase regulatory subunit M2)
- LMO2 (LIM domain only 2)
- STK17A (serine/threonine kinase 17a)
- MXRA5 (matrix remodeling associated 5)
- KRT5 (keratin 5)
- SCGB2A2 (secretoglobin family 2A member 2)
- ZNF83 (zinc finger protein 83)
- RSL1D1 (ribosomal L1 domain containing 1)
- KRT17 (keratin 17)
- TMPRSS3 (transmembrane serine protease 3)
- IL17RB (interleukin 17 receptor B)
- LMNB1 (lamin B1)
- PRKCH (protein kinase C eta)
- MCM4 (minichromosome maintenance complex component 4)
- MT1E (metallothionein 1E)
- KRT7 (keratin 7)
- FGB (fibrinogen beta chain)
- STMN1 (stathmin 1)
- HPGD (15-hydroxyprostaglandin dehydrogenase)
- FLNA (filamin A)
- SCGB1D2 (secretoglobin family 1D member 2)
- FBLN1 (fibulin 1)
- GRWD1 (glutamate rich WD repeat containing 1)
- ZFP36L2 (ZFP36 like 2 zinc finger CCCH-type)
- MMP7 (matrix metallopeptidase 7)
- LTF (lactotransferrin)
- IQGAP2 (IQ motif containing GTPase activating protein 2)
- NFIB (nuclear factor I B)
- CDA (cytidine deaminase)
- MPPED2 (metallophosphoesterase domain containing 2)
- IGL (immunoglobulin lambda locus)

Set: BRD-A90451247_KU-60019_A375_24_h_10_um
